# ZNF592

Organism: Homo sapiens
Source: CM4AI KOLF21J CRISPRi Gene Perturbation Atlas, Harmonizome

Up-regulated genes (238):
ABCC11, ABRAXAS2, ACY3, ADAM9, ADAMTSL5, ADGRA1, AKR1B15, AKR7L, ALDOB, ALG10B, ANAPC5, ANGPTL7, ANGPTL8, ANKRD30A, ANO3, APBB1IP, APOBEC4, AQP2, ARHGDIA, ARHGDIB, ARHGEF2, ARMCX5-GPRASP2, ARR3, ASB5, ASCL5,
ASPG, ATG101, AZGP1, B3GALNT2, BACH1, BCL9, BHLHA9, BHLHE40, BMP5, C1orf105, C1orf232, C1QL3, C20orf204, C5orf46, CARF, CCDC17, CCIN, CDCP2, CDYL2, CELF3, CELF6, CFAP126, CHCHD6, CHRNA6, CIDEA,
CLEC4G, CLEC6A, CLRN2, CLSTN2, CNTFR, CORO6, CPSF4L, CRACDL, CRB1, CRYBA1, CXADR, CYP2J2, DDX43, DENND2D, DMRTC1, DRAP1, EIF2D, ELMOD2, ERICH6, F5, FBXO39, FCGR2A, FIGNL2, FITM1, FMO3,
FNDC1, FOXD1, FOXF2, GALC, GJA10, GJB3, GNA15, GNG14, GOLGA7B, GOLGA8K, GPR6, GRAP2, GREM1, GSC, GSG1, GTF3C2, HAS1, HBZ, HCRT, HOXC13, HSD17B13, HSPA13, HTRA4, IFNAR2, IGFL2,
IL31RA, IRGM, ITM2B, KDELR2, KIAA1549, KIF12, KLHL41, KLKB1, LDB3, LENG9, LMX1B, LPO, LRIT3, LRRC36, LRRN4CL, LTB, MANSC4, MAP3K7CL, MAPK8IP2, MATCAP2, MFAP5, MISP, MORC1, MORN5, MRPL49,
MRPL55, MRPS7, MT1F, MTNR1B, MYH15, NCBP1, NKX2-2, NLRP12, NOTUM, NPFF, NR1H4, NR1I3, NR2F2, NRN1, NRSN1, NSUN5, OAS3, OLIG1, OPN1SW, OR2A1, OR2AG1, OR3A1, OR52A5, OR7D2, OTP,
P2RY2, PARM1, PCDHA11, PCDHB16, PCDHB3, PCDHB6, PCDHB9, PCDHGA12, PCDHGB4, PCED1A, PDCD1, PDE6B, PDIA3, PENK, PGR, PLRG1, PNLDC1, POF1B, PRR22, PRSS36, PTH, PTPRC, PXT1, QNG1, QRFP,
RAB3A, RALGAPA1, RASGRF1, RBMXL2, RD3, RGMA, RGPD2, RHCG, RHOG, RHOXF2, RIN1, RPL13, RS1, RTL8A, SACK1H, SERPINA1, SHISA6, SIAH3, SLC22A9, SLC25A39, SLC26A7, SLC28A2, SLC28A3, SOCS1, SP5,
SPDEF, SPTBN5, SSTR5, STAT5A, STX11, SULT2A1, TAS2R8, TBC1D3, TEKT1, TG, THBS4, THRSP, TICAM1, TMCO2, TMEM100, TMEM169, TMEM86A, TMSB15C, TP53INP2, TRAF3IP3, TRIM73, TRPM5, TSPAN2, TSPAN8, TTR,
UCN, UPK3A, VWA3A, WNT7A, WNT9A, XPNPEP2, YIPF7, ZBED6, ZC3H11D, ZC3H12D, ZCCHC24, ZNF436, ZNF750
